Organism: Homo sapiens
Source: Enrichr library HDSigDB Human 2021
Set type: gene signatures collected for Huntington's disease research
Resource: https://www.hdinhd.org/

Genes (1116):
AARSD1, ABCA4, ABCC12, ABHD14A, ABI3, ACAA1, ACAA2, ACAD10, ACOT13, ACOT7, ACY1, ADAMTS10, ADAMTSL2, ADAMTSL4, ADCY4, ADGRV1, ADPGK, AFAP1L1, AGT, AHCY, AHNAK2, AIG1, AJM1, AK1, AKIP1,
AKR7A2, AKR7A3, AKR7L, ALAD, ALDH2, ALKBH6, ALS2CL, AMIGO3, AMPD2, ANAPC11, ANGPTL6, ANKRD23, ANKRD9, AP1S1, AP2S1, AP4B1, APEH, APOD, APOE, ARF5, ARHGAP22, ARHGDIG, ARL2, ARL6IP1, ARL6IP4,
ARSG, ASPA, ATF5, ATOH7, ATOH8, ATOX1, ATP1B3, ATP5F1D, ATP5F1E, ATP5F1EP2, ATP5MC3, ATP5ME, ATP5MF, ATP5MG, ATP5MGL, ATP5MJ, ATP5MK, ATP5PB, ATP5PD, ATP6V0B, ATP6V0C, ATP6V1F, AUP1, AURKAIP1, AVPI1,
B3GAT3, BABAM1, BAD, BAG1, BAIAP2L1, BAIAP3, BAZ1B, BBLN, BCAM, BCAP31, BCAT2, BCL7B, BEX3, BFSP2, BHLHA9, BIN1, BMP1, BOLA1, BOLA2, BOLA2B, BOLA3, BPGM, BRK1, BSG, BST2,
C1QB, C1QBP, C1QTNF5, CA11, CA12, CA14, CA2, CA4, CAB39L, CABP1, CACFD1, CALML4, CALY, CAMKK1, CAPNS1, CAPNS2, CARD10, CARNS1, CATIP, CAVIN3, CBLN1, CBY1, CCDC107, CCDC120, CCDC181,
CCDC191, CCDC3, CCDC30, CCDC63, CCM2L, CCND3, CD59, CD63, CD81, CD82, CD9, CDC42EP2, CDK2AP2, CDK3, CDK5, CDKL4, CDKN1C, CDPF1, CENPS, CENPS-CORT, CERS2, CFAP126, CFAP206, CFAP263, CFAP410,
CFAP44, CFAP65, CFAP69, CFAP74, CFAP91, CFP, CGB1, CGB2, CGB3, CGB5, CGB7, CGB8, CGNL1, CHCHD10, CHCHD2, CHCHD2P9, CHCHD3, CHCHD6, CHEK2, CHI3L1, CHMP2A, CHRNA3, CHRNB4, CIB1, CIMAP1B,
CIPC, CISD1, CITED4, CLCN1, CLDN1, CLDN11, CLDN14, CLDN2, CLPTM1L, CLU, CMAS, CMTM5, CNBP, CNP, CNPY2, CNTFR, COA3, COA6, COASY, COL16A1, COL20A1, COL4A3, COL5A2, COL6A1, COL7A1,
COL8A1, COL8A2, COL9A3, COMMD1, COMMD3, COMMD4, COMTD1, COPRS, COPS9, COQ4, COQ8B, COX14, COX16, COX17, COX4I1, COX5B, COX6A1, COX6C, COX7A2L, COX7B, COX8A, COXFA4, CPT1C, CRADD, CRB2,
CRELD2, CRHR1, CRHR2, CRIP1, CRIP2, CRYAB, CSRP1, CSRP2, CST3, CSTB, CTDSPL, CTNNAL1, CTSA, CTSH, CTSZ, CTXN1, CWC15, CXXC5, CYB561, CYCS, CYS1, CZIB, DAAM2, DALRD3, DBP,
DCTN3, DCTPP1, DDIT3, DDRGK1, DESI1, DGAT1, DGCR6, DGCR6L, DHRS11, DHRSX, DIS3L, DLEC1, DLK1, DMPK, DNAH11, DNAH7, DNAI3, DNAI4, DNAJC30, DNAL4, DNALI1, DNASE2, DOCK6, DPCD, DPY30,
DPYSL2, DRC5, DRC7, DUS2, DUSP26, DUSP5, DVL1, DVL1P1, DXO, DYNC2I2, DYNLL1, DYNLRB2, ECH1, ECHDC2, ECM1, ECRG4, EDF1, EEF1A1, EEF1A1P5, EEF1B2, EFEMP2, EGFL7, EIF3I, EIF3K, EIF5A,
EIF5AL1, EIF6, ELMO3, ELMOD3, ELOB, ELOF1, ELOVL1, ELOVL7, EMC10, EMC6, EMC9, EME2, EMG1, ENDOG, ENG, ENHO, ENO3, ENO4, ENPP2, EPHX1, ERBB3, ESRRA, ETFB, ETNPPL, EYA2,
FA2H, FAAP20, FABP3, FAM193B, FAM89B, FAP, FBF1, FBLN5, FBXL15, FBXO2, FBXO36, FBXO44, FBXW4, FCGRT, FCSK, FDX1, FGFR1OP2, FHAD1, FKBP2, FKBP4, FNDC4, FOXJ1, FTH1, FUCA1, FXYD1,
FXYD3, G0S2, GABARAP, GADD45G, GAL3ST1, GALK1, GAMT, GAREM2, GAS6, GATD1, GATM, GCAT, GCDH, GDE1, GEMIN7, GFAP, GGACT, GINS2, GIPC1, GKN3P, GLIS3, GLRX3, GLRX5, GLT8D1, GM2A,
GMNC, GMPPB, GNAS, GNG5, GNG5B, GNMT, GPN2, GPR62, GPT, GPX1, GPX3, GPX4, GPX8, GRM4, GSN, GSTK1, GSTM1, GSTM2, GSTM3, GSTM5, GSTP1, GSTT1, GUK1, H1-10, H2AC4,
H2AC8, H2AJ, H2AZ1, H2AZ2, H2BC10, H2BC11, H2BC21, H2BC4, H2BC5, H2BC6, H2BC7, H2BC8, H3C13, H3C14, H3C15, HAGHL, HAPLN2, HCFC1R1, HDAC10, HDGFL2, HES6, HEXD, HIGD2A, HIGD2B, HINT1,
HMG20B, HMGN2, HNRNPM, HRAS, HSD3B7, HSPA12B, HSPB8, HTR2C, HTRA2, ID3, IDH2, IFFO1, IFITM1, IFITM2, IFITM3, IFT27, IFT43, IGFBP2, IGFBP5, IGFBP7, IGFN1, IGSF21, IL11RA, IL17RC, IL20RB,
IL33, INSC, INTS11, INTS7, IQUB, IRF3, IRX1, ISCU, ISOC2, ISYNA1, ITPRIPL1, IVD, JAGN1, JOSD2, JTB, KCNE2, KCNE5, KCNJ13, KCNK13, KCTD13, KCTD15, KIF1C, KIF9, KL, KLC3,
KLHDC4, KLHDC8B, KLK6, KRABD3, KRT18, KRT8, KRTCAP2, LAMA5, LAMTOR1, LAMTOR2, LAMTOR4, LBP, LDHB, LGALS1, LGALS3, LGI3, LHB, LIMD2, LIMS2, LINC02210-CRHR1, LITAF, LMNA, LMX1A, LOXL3, LRP10,
LRRC23, LRRC73, LRRIQ1, LSM4, LTBP3, LTC4S, LY6H, MAD2L2, MAK, MAL, MALT1, MAP1LC3A, MAP3K15, MAP7, MAP7D1, MAPK11, MAPK12, MARCKSL1, MATN2, MBD3, MBD6, MBP, MCEE, MCRIP1, MDFIC,
MDK, MED29, MELTF, METRNL, METTL26, MFRP, MGP, MGST1, MICALL1, MIEN1, MIF, MISP, MLF1, MN1, MOBP, MORN2, MPC1, MPC2, MPND, MPST, MRFAP1, MRFAP1L1, MROH7, MRPL10, MRPL11,
MRPL12, MRPL2, MRPL30, MRPL36, MRPL43, MRPL52, MRPL53, MRPL54, MRPL58, MRPS12, MRPS16, MRPS18C, MRPS25, MRPS26, MRPS28, MRPS33, MRPS34, MRPS6, MRPS7, MSANTD2, MSANTD3-TMEFF1, MSLNL, MSX1, MT1X, MT2A,
MT3, MTCH1, MTERF4, MTFP1, MVB12A, MVP, MXRA7, MYCBPAP, MYDGF, MYH14, MYL6, MYOC, NAA10, NAA38, NAB2, NAPA, NAT9, NBEAL2, NDN, NDRG1, NDRG2, NDUFA12, NDUFA13, NDUFA2, NDUFA3,
NDUFA5, NDUFA6, NDUFA7, NDUFA8, NDUFAF8, NDUFB10, NDUFB11, NDUFB3, NDUFB5, NDUFB6, NDUFB7, NDUFB8, NDUFC1, NDUFC2, NDUFC2-KCTD14, NDUFS5, NDUFS7, NEAT1, NEB, NEDD8, NENF, NFKBIL1, NGEF, NIBAN2, NINJ1,
NKX6-2, NME1, NME1-NME2, NME2, NME2P1, NME3, NME5, NMRAL1, NNAT, NOP10, NOP53, NOS3, NPC1L1, NPC2, NPM3, NPR3, NR1H3, NREP, NSMF, NT5C, NTAN1, NTMT1, NTSR2, NUDC, NUDT18,
NUDT9, OCA2, ODAD1, ODAD4, ODC1, ORMDL2, OSGIN1, OXLD1, P3H3, P4HB, PACSIN3, PADI2, PAGR1, PAQR6, PAQR7, PBXIP1, PCBP4, PCOLCE2, PCYT2, PDCD2, PDE6D, PDE8A, PDF, PDLIM2, PEDS1,
PEDS1-UBE2V1, PER3, PEX16, PEX6, PFDN1, PFDN2, PFDN5, PFN1, PGAM1, PGAM4, PGLS, PGLYRP1, PGRMC1, PHGDH, PHLDA3, PHYHD1, PIGY, PIH1D1, PIM3, PKIG, PLAAT3, PLEKHB1, PLEKHG2, PLEKHG4, PLEKHO1,
PLIN3, PLK5, PLLP, PLP1, PLVAP, PMM1, PMVK, PNOC, PNP, POLR2C, POLR2E, POLR2F, POLR2G, POLR2J, POLR2J2, POLR2J3, POMC, POP5, POSTN, PPDPF, PPFIBP2, PPIB, PPIE, PPIL1, PPM1M,
PPOX, PPP1R12C, PPP1R14A, PPP2R5A, PRAF2, PRDM16-DT, PRDX5, PRDX6, PRKCQ, PRLR, PRMT6, PRODH, PRPS2, PRR18, PRR22, PRXL2A, PRXL2B, PSMB10, PSMB2, PSMB4, PSMB6, PSMD4, PTGES2, PTGES3L-AARSD1, PTMA,
PTMS, PTPN22, PTTG1IP, PYCR2, QDPR, RAB20, RAB24, RABAC1, RABGGTA, RABL6, RACK1, RAMP1, RANGRF, RAPGEF3, RASAL1, RBM15B, RBM17, RBM47, RBP1, RBPMS2, RCN3, RDH5, RECQL4, REEP4, RER1,
REX1BD, RFC2, RFFL, RFNG, RGCC, RGL2, RHOB, RHOG, RIDA, RILPL1, RMND1, RNASEH2C, RNASET2, RND2, RNF181, RNF187, RNF208, RNF5, RNF7, ROGDI, ROMO1, RORC, RPL12, RPL13A, RPL17,
RPL18A, RPL19, RPL21, RPL23, RPL23A, RPL26, RPL26L1, RPL27, RPL27A, RPL28, RPL3, RPL30, RPL32, RPL35A, RPL36, RPL36A, RPL36AL, RPL37, RPL38, RPL39, RPL4, RPL6, RPL7A, RPL8, RPL9,
RPLP1, RPLP2, RPP21, RPS10, RPS11, RPS14, RPS15, RPS17, RPS18, RPS19, RPS2, RPS20, RPS21, RPS23, RPS24, RPS25, RPS26, RPS26P11, RPS27, RPS27A, RPS28, RPS29, RPS3, RPS3A, RPS5,
RPS6KB2, RPS7, RPS8, RPSA, RPSA2, RRP9, RSPH1, RSPH3, RSPH9, RTKN, RUNDC3A, S100A1, S1PR5, SAMD1, SARNP, SCAMP4, SCAND1, SCARA5, SCLY, SCUBE3, SCX, SDC1, SDF2, SDHAF1, SDR39U1,
SDSL, SEC11C, SELENON, SEM1, SEMA3B, SEPTIN9, SERHL, SERHL2, SERPINB1, SERPINF1, SERPINH1, SFRP5, SFSWAP, SHARPIN, SHF, SHISA4, SHISA5, SHISA8, SIRT7, SIX5, SLC16A11, SLC16A2, SLC16A8, SLC18A2, SLC1A5,
SLC22A17, SLC24A5, SLC25A1, SLC25A10, SLC25A14, SLC25A29, SLC25A39, SLC29A1, SLC2A12, SLC35A2, SLC39A4, SLC39A7, SLC43A3, SLC48A1, SLC4A2, SLC4A5, SLC5A5, SMAD6, SMARCD3, SMDT1, SMIM1, SMIM5, SMOX, SNCG, SNF8,
SNRPC, SNTA1, SOD1, SORBS3, SOX1, SPACDR, SPAG16, SPAG6, SPCS1, SPEF1, SPEM1, SPICE1, SPINDOC, SPINT1, SPINT2, SPR, SPSB2, SRARP, SRGN, SRP14, SRRM1, SRSF9, SSBP1, SSNA1, SSPOP,
ST6GALNAC2, STAP2, STARD10, STARD3, STEAP1, STEAP1B, STK11, STK16, STK38, STMN1, STMN2, STMN3, STMN4, STMP1, STUB1, STX4, SURF1, SUSD2, SWI5, SYS1, TALDO1, TBC1D2, TBCB, TBCC, TCAP,
TCF3, TCIRG1, TCN2, TCTN2, TEKT1, TEPSIN, TF, TFPT, THAP7, THEM6, THYN1, TIMM13, TIMM17B, TINAGL1, TJP3, TKT, TLDC2, TLE5, TMA7, TMA7B, TMCO6, TMED1, TMED3, TMEFF1, TMEM120A,
TMEM125, TMEM134, TMEM147, TMEM151A, TMEM160, TMEM161A, TMEM175, TMEM176B, TMEM205, TMEM231, TMEM242, TMEM250, TMEM256, TMEM266, TMEM35B, TMEM52, TMEM59, TMEM63A, TMEM81, TMEM88, TMEM98, TMIE, TMSB4X, TMT1A, TNFSF12,
TNFSF12-TNFSF13, TOMM22, TOMM34, TOMM6, TOMM7, TP53I13, TP73, TPD52L1, TPPP3, TPRA1, TPRKB, TPT1, TPT1P8, TRABD, TRAPPC4, TRAPPC6A, TREX1, TRIM59, TRIM62, TRIM8, TRMT1, TRPT1, TRPV4, TSR3, TSSC4,
TSSK5P, TST, TTLL6, TUBB2A, TUBB4A, TUBB4B, TUSC2, TXNDC12, TXNDC17, TYRO3, TZMP1, U2AF1, UBA52, UBAP1L, UBE2M, UBXN1, UBXN10, UCK1, UNC119, UNC13D, UQCC2, UQCC3, UQCR10, UQCR11, UQCRFS1,
UQCRFS1P1, UQCRH, UQCRHL, UQCRQ, USP35, VAMP8, VARS1, VAT1, VEGFB, VIPR2, VKORC1, VTI1B, VWA1, VWA3A, WBP1, WDR74, WDR83OS, WDR86, WFIKKN2, WIPF3, WNK4, WNT4, WSCD1, YBX2, YPEL3,
ZBTB45, ZCCHC17, ZCWPW1, ZDHHC1, ZDHHC12, ZFAS1, ZFYVE21, ZNF185, ZNF428, ZNF467, ZNF579, ZNF653, ZNF688, ZNF692, ZNF821, ZNHIT2

Set: Down-regulated Genes In Cerebellum Of 6 Mon HD Q140 Mice Vs Q20 GSE78270
Study: GSE78270
